ADCK2
Homo sapiens, Harmonizome dataset CM4AI KOLF21J CRISPRi Gene Perturbation Atlas

aarF domain containing kinase 2.  (NCBI Entrez Gene Database, 90956)

Set type: gene perturbation
Association: gene-gene perturbation associations by differential expression of gene A following perturbation of gene B
Measurement: gene expression by RNA-seq

Increased expression (198):
PDE6C, SSTR1, TM4SF20, AFM, CLEC19A, WT1, PAX7, CACNA1F, ARHGAP36, ZNF467, TMEM176A, IMPA2, SLC6A2, CARD18, FAM167A, TREM2, AKAP14, IYD, MS4A4E, PI16, FAM90A1, ADH1A, PRDM16, ASGR2, PLXNA1,
SPACA1, ITIH2, HES2, EPHB3, LEP, TAS2R13, HIPK4, C8orf74, CIITA, GPR26, LYZL6, HAS1, GUCY2D, TDRD9, UBA7, RGPD3, SDC4, DRC4, SMIM38, HAO2, ACER1, CEACAM6, GC, RASD1, GDF9,
ARHGAP15, CCDC198, DYNLT4, SERTM2, LY6S, FAM240A, LRRC8C-DT, PPIAP39, C17orf114, CIMAP1D, MDFIC2, OR52P1, PTH, VSIG10, ITK, UNG, CLDN5, SAXO5, RHOXF2, KLHL31, CCIN, PCDHA8, ERVFRD-1, TNFRSF14, WNT11,
CNTFR, KLRF2, HSPB6, GDF10, AWAT1, CDK3, NR1I3, CD79A, P2RY2, P2RY13, OR56A4, TTLL10, KCNK3, HRCT1, PCDHGB1, TIGIT, KLK15, HP, CATIP, TBC1D28, MAPKAPK5, MC5R, PRRX1, ZC3H11D, ANKRD55,
CHRM4, CEBPE, CST7, TMEM139, DRD2, TTC9B, CCDC27, CYS1, PKDREJ, NPFFR1, TMEM208, WFDC8, GOLGA6B, EMX2, IFITM5, VWA3B, KCNN4, HELT, CHI3L2, MLC1, GALNT15, ANXA1, PMS1, SALL3, RIIAD1,
SGMS2, PDZD9, NLRP6, LRRC24, LY6G6C, ASCL1, OR52N1, IRX4, MNX1, CD34, RAD9B, TEX26, PPT1, GBX1, ANKRD2, MORN5, SLC34A1, A1CF, ST18, RIBC1, PRSS21, SLX1B, PADI1, LGALS14, KLHL10,
IFNK, ANKRD17, ZNF799, CHD9, SFXN3, MGAM, NUTM1, ARHGEF18, RILPL1, KLF4, MAMSTR, EFCAB3, PPP1R3E, THEM4, NOD2, UPK1A, COL20A1, ARCN1, COQ2, ASGR1, ATP2A2, COL26A1, FAM114A2, KHNYN, TRAPPC9,
KBTBD8, PFKFB2, ECI2, TNNC2, DTD1, HLA-DRB1, FOXL2NB, IFIT5, LRRC41, NRG1, MRNIP, ADPRM, MARCHF11, PRC1, TPM2, C5orf15, EGR1, ZNF445, THBS2, KYAT3, SRGAP1, G6PD, ARHGEF2

Decreased expression (104):
HES7, B3GNT3, MROH5, PCP4L1, DCAF4L1, WDR64, GNB1, ANGPTL7, GIPR, RAG2, GRAPL, MT1H, AOC3, GTPBP1, ZBTB32, TTLL2, EGFLAM, BTN3A1, TMPRSS11E, SLC16A6, CLDN9, EFNA1, ASPG, KCNMB1, CATSPERD,
HPGD, SPMAP2L, MOGAT3, RASGEF1B, CPM, FAM209B, H3C14, ABCG4, GPN3, SPRED1, CRYBA1, INSM1, PRRT1B, LOXHD1, LAMB3, KIF1C-AS1, CCDC196, ERFE, HSPA1L, CFAP410, BRDT, RAD21L1, WNT4, SMAD3, ARHGAP27,
UBL7, LYG2, S100A10, AGER, ZSWIM6, SKIL, CABP1, SPINK2, JOSD2, PCGF2, MIXL1, ALDH1A2, CDH26, DHX58, MARCHF8, MCRIP2, SLC12A1, SH3RF3, SDR42E1, TEDC2, ADAMTS12, DIS3, YIPF4, RNF175, MAN1A2,
SYNDIG1L, CDKN2D, SLC29A4, SEPTIN7, ZNF570, NOL3, PANK4, EIF5, ZNF721, IQCE, USF2, H2AZ1, PTGES3L, ANKRD31, CDC73, KCNH5, IFIT1, GBA1, SLC22A31, ERCC2, SZT2, SH2D2A, ADH4, RMDN1, AFAP1,
DHX57, SOCS1, CIDEB, XRN2
